# BRD-K28366633_-666_MCF7_24.0_h_10.0_um

Organism: Homo sapiens
Source: Harmonizome dataset LINCS L1000 CMAP Signatures of Differentially Expressed Genes for Small Molecules
Set type: small molecule perturbation
Association: gene-small molecule associations by differential expression of gene following small molecule perturbation
Measurement: gene expression by L1000 assay

Increased expression (117):
- 1060P11.3
- ABCB6 (ATP binding cassette subfamily B member 6 (LAN blood group))
- ABHD4 (abhydrolase domain containing 4, N-acyl phospholipase B)
- ADGRG2 (adhesion G protein-coupled receptor G2)
- ADM (adrenomedullin)
- AHCYL2 (adenosylhomocysteinase like 2)
- AKR1B10 (aldo-keto reductase family 1 member B10)
- AKR1C1 (aldo-keto reductase family 1 member C1)
- AKR1C2 (aldo-keto reductase family 1 member C2)
- ALDH3A1 (aldehyde dehydrogenase 3 family member A1)
- AQP3 (aquaporin 3 (Gill blood group))
- ASAP2 (ArfGAP with SH3 domain, ankyrin repeat and PH domain 2)
- ASNS (asparagine synthetase (glutamine-hydrolyzing))
- ATF3 (activating transcription factor 3)
- ATP6V1D (ATPase H+ transporting V1 subunit D)
- AVPI1 (arginine vasopressin induced 1)
- BIN1 (bridging integrator 1)
- CBR3 (carbonyl reductase 3)
- CCL5 (C-C motif chemokine ligand 5)
- CDKN1A (cyclin dependent kinase inhibitor 1A)
- CEACAM6 (CEA cell adhesion molecule 6)
- CHI3L1 (chitinase 3 like 1)
- CLIC3 (CLIC family member 3)
- COXFA4L2 (cytochrome c oxidase hypoxia associated subunit FA4L2)
- CTNNA1 (catenin alpha 1)
- CTSL (cathepsin L)
- CYP1B1 (cytochrome P450 family 1 subfamily B member 1)
- DDIT3 (DNA damage inducible transcript 3)
- DNAJB2 (DnaJ heat shock protein family (Hsp40) member B2)
- DSP (desmoplakin)
- DUSP1 (dual specificity phosphatase 1)
- DUSP4 (dual specificity phosphatase 4)
- EPAS1 (endothelial PAS domain protein 1)
- FN1 (fibronectin 1)
- FOSL1 (FOS like 1, AP-1 transcription factor subunit)
- FOXD1 (forkhead box D1)
- FTH1 (ferritin heavy chain 1)
- G6PD (glucose-6-phosphate dehydrogenase)
- GADD45A (growth arrest and DNA damage inducible alpha)
- GAREM1 (GRB2 associated regulator of MAPK1 subtype 1)
- GCLC (glutamate-cysteine ligase catalytic subunit)
- GCLM (glutamate-cysteine ligase modifier subunit)
- GEM (GTP binding protein overexpressed in skeletal muscle)
- GPX2 (glutathione peroxidase 2)
- GSTP1 (glutathione S-transferase pi 1)
- HMOX1 (heme oxygenase 1)
- HSPA6 (heat shock protein family A (Hsp70) member 6)
- IFRD1 (interferon related developmental regulator 1)
- IGHM (immunoglobulin heavy constant mu)
- IL1R2 (interleukin 1 receptor type 2)
- INHBA (inhibin subunit beta A)
- ISG20 (interferon stimulated exonuclease gene 20)
- KCTD5 (potassium channel tetramerization domain containing 5)
- KEAP1 (kelch like ECH associated protein 1)
- KIF1A (kinesin family member 1A)
- KLF4 (KLF transcription factor 4)
- KRT16 (keratin 16)
- KRT17 (keratin 17)
- KRT6A (keratin 6A)
- KRT6B (keratin 6B)
- KYNU (kynureninase)
- LAMB3 (laminin subunit beta 3)
- MAFG (MAF bZIP transcription factor G)
- MAP1B (microtubule associated protein 1B)
- MAP1LC3B (microtubule associated protein 1 light chain 3 beta)
- MBP (myelin basic protein)
- ME1 (malic enzyme 1)
- MIR22HG (MIR22 host gene)
- MYO10 (myosin X)
- NDRG1 (N-myc downstream regulated 1)
- NFIL3 (nuclear factor, interleukin 3 regulated)
- NKX3-1 (NK3 homeobox 1)
- NPC1 (NPC intracellular cholesterol transporter 1)
- NQO1 (NAD(P)H quinone dehydrogenase 1)
- NR0B1 (nuclear receptor subfamily 0 group B member 1)
- ODC1 (ornithine decarboxylase 1)
- PCK2 (phosphoenolpyruvate carboxykinase 2, mitochondrial)
- PDGFA (platelet derived growth factor subunit A)
- PEA15 (proliferation and apoptosis adaptor protein 15)
- PHLDA2 (pleckstrin homology like domain family A member 2)
- PIR (pirin)
- PKM (pyruvate kinase M1/2)
- PKP1 (plakophilin 1)
- PLA2G2A (phospholipase A2 group IIA)
- PLPP3 (phospholipid phosphatase 3)
- PPP1R15A (protein phosphatase 1 regulatory subunit 15A)
- RAP1GAP (RAP1 GTPase activating protein)
- RHOF (ras homolog family member F, filopodia associated)
- RIT1 (Ras like without CAAX 1)
- RPS4Y1 (ribosomal protein S4 Y-linked 1)
- S100A7 (S100 calcium binding protein A7)
- S100A9 (S100 calcium binding protein A9)
- S100P (S100 calcium binding protein P)
- SAT1 (spermidine/spermine N1-acetyltransferase 1)
- SEL1L3 (SEL1L family member 3)
- SERPINB5 (serpin family B member 5)
- SFN (stratifin)
- SH3BGRL3 (SH3 domain binding glutamate rich protein like 3)
- SIK1 (salt inducible kinase 1)
- SLC2A1 (solute carrier family 2 member 1)
- SLC7A11 (solute carrier family 7 member 11)
- SLPI (secretory leukocyte peptidase inhibitor)
- SOX9 (SRY-box transcription factor 9)
- SPRR1A (small proline rich protein 1A)
- SQSTM1 (sequestosome 1)
- TALDO1 (transaldolase 1)
- TFE3 (transcription factor binding to IGHM enhancer 3)
- TGFBI (transforming growth factor beta induced)
- TIMM22 (translocase of inner mitochondrial membrane 22)
- TRIM16 (tripartite motif containing 16)
- TRIM29 (tripartite motif containing 29)
- TUBA4A (tubulin alpha 4a)
- TUBB2A (tubulin beta 2A class IIa)
- TUFT1 (tuftelin 1)
- TXNRD1 (thioredoxin reductase 1)
- TYMP (thymidine phosphorylase)
- UCHL1 (ubiquitin C-terminal hydrolase L1)

Decreased expression (164):
BUB1 SCUBE2 FILIP1L XBP1 TRPS1 KPNA2 CD14 PBK ASF1B PLAAT4 FAM111A H4C3 MARCKS RHOBTB3 PLAT DCPH1 NR2F2 SORL1 HMMR TNFSF10 TYMS NEK2 PBX1 RFX5 BST2
CDC45 KRT23 PDZK1 HNMT LAGE3 CDC25A PRC1 DNAJC12 TMEM106C ARHGAP29 TPX2 TMEM176B DTL SLC29A1 ARHGDIB IGFBP7 CCNB2 GATM MGP MAD2L1 SLC27A2 RFC3 ERBB3 WEE1 SERPINF1
HADH CPB1 DSCC1 MUC16 PCLAF UNG SERPINA6 GINS2 HOXC6 SFRP1 CENPA FAM234B DEPTOR HACD3 CDK1 NR2F6 CDCA8 ATAD2 NUSAP1 PSIP1 CDKN2C CCNA2 PODXL IL1RAP CCNE2
FBXO5 ADH1B GTSE1 TFF1 HELLS CAV1 KIF11 CHN2 SRSF1 TOP2A SERPINA5 C7 HMGB2 FBP1 VCAN IGF1 LIG1 GNG11 KIF23 DHFR RRM2 CEP55 ESR1 UBR7 MKI67
NPY1R LMNB1 VTCN1 KIF2C BCHE DPYD LSM5 NBN ADD3 TK1 TCF7L2 CAST PDGFC ASPM STMN1 SERPINA1 MYB ELOVL6 MCM10 NAT1 LAMP5 TFF3 RRM1 IGFBP5 XIST
TFPI2 KIF20A MELK CD36 PLK4 LOC100505650 DLGAP5 TACSTD2 PRSS23 NCAPH ESPL1 GSTM3 E2F8 C2CD5 ZWINT SPC25 TBC1D9 SPDEF MXRA5 UGT2B15 DNALI1 CRYBG1 RBBP7 CENPF PLK1
FANCI UBE2C CXCL14 TMPO HJURP KIF18B CXCL12 PLCB1 ADIRF NHERF1 CCNF DUT MEIS2 BIRC5
